Gene list: ezh2 22267199 heart lof mouse gpl6246 gds4309
Species: Mus musculus
Database: Enrichr library TF-LOF Expression from GEO
Study: GDS4309
Set type: genes differentially expressed after knockdown, knockout, mutation or overexpression of the named gene
Resource: http://www.ncbi.nlm.nih.gov/geo/

Up-regulated or higher (358):
1700025G04Rik, 9130019P16Rik, 9330133O14Rik, Aarsd1, Acaa2, Acot1, Acot2, Adamts3, Adra1a, Aebp1, Agtpbp1, Ahnak2, AK038374, AK076276, AK083183, Akr1b1, Aldh5a1, Aldh6a1, Alx1, Amot, Ankhd1, Ankrd1, Ano10, Ano5, Aqp8,
Arfgap3, Arhgap10, Arhgap4, Arl8a, Armcx2, Armh4, Asb13, Asb15, Atp5f1c, Atp5po, Auh, BC025920, Bckdhb, Bcl2, Bgn, Bicc1, Bzw2, C2cd2, Cacnb2, Card19, Ccn2, Ccnd2, Cdh11, Cds1, Cemip2,
Cercam, Ces1d, Cfap61, Chac1, CHR10:93378914-93379117, CHR14:101743679-101744452, CHR16:51362584-51363944, CHR18:74938215-74938354, CHR19:36435833-36436253, CHR1:188784387-188785392, CHR1:33350521-33350631, CHR2:17291156-17291305, CHR2:17292086-17292178, CHRX:146655259-146657879, CHRX:62384533-62385028, CHRX:64222414-64223834, Chsy1, Cilp, Clcn1, Clcn3, Clmp, Clnk, Clpp, Cnot10, Col14a1,
Col4a4, Col8a1, Comp, Corin, Cox7a1, Cpxm2, Crhr2, Crim1, Csrp2, Cstpp1, Cthrc1, Dcaf11, Dcaf4, Dcaf8, Dck, Ddr1, Dennd2a, Dennd4a, Dera, Det1, Dglucy, Dhrs11, Dio2, Dis3l, Dlg2,
Dnajc4, Gpt, Dsg2, Dvl2, Ech1, Echs1, Eci1, Ednrb, Efhd2, Elac1, Eme2, Emp1, Entpd5, Epb41l3, Ephx2, Erbb4, Erc1, Etfa, Etfb, Etv1, Exoc3, Eya1, F2r, Fam174b, Fbxo25,
Fgd4, Fgf13, Fgf9, Fh1, Fhod3, Fitm1, Fkbp4, Flt4, Fn1, Foxc2, Fsaf1, Fstl1, Fxyd5, Fxyd6, Fzd1, Fzd2, Gabpa, Gadd45a, Gata2, Gcdh, Gcnt2, Ghr, Glrx5, Gm11517, Gm6548,
Gm6682, Gpr101, Gpr132, Gucd1, Gxylt2, H4c17, Hadha, Hmbs, Hmcn1, Hoxb4, Hpcal1, Hspd1, Htra2, Hycc1, Dap, Ifitm2, Ifrd2, Ift81, Igf1r, Igfbp4, Igfbp5, Igfbp7, Iigp1b, Impa2, Isca1,
Itgb1bp2, Itih5, Jpt2, Jund, Kcnd2, Kcnip2, Kcnj11, Kcnj5, Kcnv2, Khdrbs3, Klhl2, Klhl23, Klhl24, Klhl38, Ldhb, Lgals6, Lipa, Lmbr1, Lox, Lrrc3b, Lrtm1, Macrod2, Maf1, Maged2, Magix,
Mamdc2, Map1lc3a, Map7, Mcrip2, Meox1, Mfap4, Mfap5, Mib1, Mlycd, Mmut, Mpv17, Mrc2, Mrpl14, Mrpl58, Mrps35, Mtg1, Mtmr6, Mtss2, Myof, Nadk2, Ncam1, Ndn, Ndufs3, Nebl, Nfyc,
Niban1, Nipal3, Nipsnap2, Nnt, Npdc1, Npy4r, Nrbp1, Nrn1, Ntmt2, Ntn1, Or2w4, Or5an11, Or5p62, Os9, Osbpl3, P3h2, P3h4, Pamr1, Paqr9, Pcp4l1, Pde1c, Pde3b, Pdlim3, Pdlim7, Pdss2,
Pfdn2, Pgam5, Phb1, Phlda3, Piezo2, Pink1, Pkd2l2, Pld3, Ppfibp1, Ppm1k, Prkab1, Prkcq, Procr, Prodh, Prpf40b, Prps2, Prrx1, Ptdss1, Ptgs2, Ptn, Ptp4a3, Ptpn13, Ptpn14, Pvt1, Rai1,
Rarb, Rbfox1, Rcn3, Rcsd1, Retreg1, Rexo2, Rgs12, Rgs2, Rmc1, Rnaseh2a, Rnu7, Robo1, Robo2, Rorb, Rpap3, Rpl3l, Rps6ka2, Rxrg, Sacs, Sbk1, Scn1b, Scx, Sdhd, Selenow, Serpinf1,
Aig1, Shisa3, Sipa1l1, Six1, Slc16a10, Slc27a1, Slc38a3, Slc60a2-ps2, Slc6a8, Slc7a5, Slit2, Smad7, Smco1, Smim3, Smpd5, Soat1, Spout1, Spta1, Stc1, Stk11, Susd2, Szt2, Tbc1d7, Tcaim, Tenm3,
Tgfb3, Thbs4, Tmed1, Tmem176a, Tmem176b, Tmem65, Tmx1, Tnfaip6, Tnks2, Tnni3, Tnnt1, Tomm40, Trabd, Tram1, Trim7, Trmt2b, Tspan12, Tspan17, Txndc5, Uchl1, Vegfd, Vldlr, Vmn1r87, Vwa8, Wfdc1,
Xylt1, Zdhhc2, Zfand4, Zfp112, Zfp185, Zfp541, Zfp612, Zyx
